Salicylic acid_J82
Homo sapiens, Harmonizome dataset Tahoe Therapeutics Tahoe 100M Perturbation Atlas

Salicylic acid perturbation in J82 cell line (Tahoe Therapeutics)

Set type: drug perturbation
Association: gene-drug perturbation associations by differential expression of gene following drug perturbation
Measurement: gene expression by RNA-seq

Increased expression (100):
PLOD2, EXT1, ERBIN, NEDD4L, MYH9, ABL2, ASAP1, ASPH, HSPH1, SMURF2, INTS6, RND3, VCL, ZSWIM6, NAV2, PICALM, HSP90AA1, DCBLD2, MSN, TLE4, TXNRD1, CALD1, VMP1, ETS1, ZNF841,
PDLIM5, COL7A1, FNDC3B, HIVEP2, SLIT2, SMAD3, PALM2AKAP2, BCAR3, TUFT1, RBM39, DST, SEMA3C, SDC4, UACA, MCL1, HNRNPA2B1, VEGFA, MACF1, SIPA1L1, APLP2, HNRNPC, KPNA4, PLSCR1, CRIM1, GLIPR1,
MB21D2, MYO10, SH3RF1, MBNL1, LAMC1, TPM3, LIMA1, ABTB2, PODXL, SMC4, ZNF644, PUM1, ATAD2, ACTN1, SYNE2, PPP6R3, HNRNPA1, EIF4G1, EIF4A2, NABP1, PPFIBP1, ZEB1, SAMD4A, PPP1R15A, SHB,
JMJD1C, TSC22D2, PRKCA, STAT1, AKAP13, DNAJB6, CEMIP2, PTK2, DOCK5, BRD2, SFPQ, IMMP2L, DSCAM, LMO7, CSNK1A1, ANXA1, TRA2B, HMGA2, SP100, RRM2, POLA1, CNOT1, LRBA, PPP1R10, DDX39B

Decreased expression (100):
NALF1, FN1, GAPDH, FTL, HSPA5, IGFBP3, ABI3BP, PHACTR1, SLC12A8, DLG1, ENO1, RAI14, NDRG1, SERPINE1, GLIS3, FTH1, MARCKS, PDIA3, HSP90B1, UGCG, F3, SEMA5A, ZEB2, LOC112694756, OSMR,
SULF1, MMP12, POSTN, NAMPT, CCBE1, DEK, TENM3, PKM, VIM, PLCB4, ATP13A3, PLIN2, GNAS, TPI1, CUL4B, TUBB, LDHA, PGK1, COL5A2, TMSB10, CTSD, RPL12, B4GALT5, ZXDC, ZBTB20,
MAP4, ADARB1, AFAP1, LMAN1, TMSB4X, RBMS3, LCORL, AKAP12, CCDC14, FAM162A, TKT, ARL6IP1, COPB1, SDK1, IFITM1, CUX1, PARD3B, PDE10A, SBF2, RPS6, RBPJ, TMEM178B, ZFR, HMGB1, S100A6,
ZNF292, BMPER, ANXA2, RPLP2, PRUNE2, PIAS2, IFITM3, MYLK, FSTL1, SEC61A1, SLC25A36, SAMD12, LMNA, SOD2, RPL35A, TAX1BP1, RPLP1, HEG1, CLIP1, PIK3C2A, CENPF, ANKRD10, DIAPH3, FOXN3, S100A10
